Organism: Homo sapiens
Source: Harmonizome dataset Carcinogenome Chemical Perturbation Carcinogenicity Signatures
Set type: small molecule perturbation
Association: gene-small molecule perturbation associations by differential expression of gene following small molecule perturbation
Measurement: gene expression by L1000 assay

Increased expression (16):
- ABHD4 (abhydrolase domain containing 4, N-acyl phospholipase B)
- RELB (RELB proto-oncogene, NF-kB subunit)
- SNAP25 (synaptosome associated protein 25)
- BACE2 (beta-secretase 2)
- GATA3 (GATA binding protein 3)
- DDX10 (DEAD-box helicase 10)
- COMP (cartilage oligomeric matrix protein)
- CEBPA (CCAAT enhancer binding protein alpha)
- ADRB2 (adrenoceptor beta 2)
- GARRE1 (granule associated Rac and RHOG effector 1)
- LYRM1 (LYR motif containing 1)
- JAK1 (Janus kinase 1)
- HSD17B10 (hydroxysteroid 17-beta dehydrogenase 10)
- MRPL34 (mitochondrial ribosomal protein L34)
- APBB2 (amyloid beta precursor protein binding family B member 2)
- CWC25 (CWC25 spliceosome associated protein)

Decreased expression (16):
- HAT1 (histone acetyltransferase 1)
- DNAJA3 (DnaJ heat shock protein family (Hsp40) member A3)
- TM9SF3 (transmembrane 9 superfamily member 3)
- HMG20B (high mobility group 20B)
- TIMM17B (translocase of inner mitochondrial membrane 17B)
- CCNB1 (cyclin B1)
- ADH5 (alcohol dehydrogenase 5 (class III), chi polypeptide)
- XPNPEP1 (X-prolyl aminopeptidase 1)
- SDC1 (syndecan 1)
- GPKOW (G-patch domain and KOW motifs)
- CCNB2 (cyclin B2)
- ZNF500 (zinc finger protein 500)
- PLA2G12A (phospholipase A2 group XIIA)
- NVL (nuclear VCP like)
- IQCB1 (IQ motif containing B1)
- G3BP1 (G3BP stress granule assembly factor 1)

Set: CRCGN015_MCF10A.TP53.M_24H:J04
vinyl toluene 99.96 um perturbation at 24 h in MCF10A.TP53.M (Carcinogenome)
